Organism: Homo sapiens
Source: Enrichr library RNAseq Automatic GEO Signatures Human
Set type: genes differentially expressed between conditions of a GEO RNA-seq study

Up-regulated or higher (250):
ABC7-42404400C24.1, ABCC2, ABHD15, ACACB, ACHE, ACOT6, ADAMTS17, ADGRA3, ADORA2BP1, AJUBA, AKNA, AKR1C1, AL135787.1, ALDH3A1, AMT, ANGEL1, ANGPTL6, ANKH, APBA1, ARID3C, ARMC5, ASS1, BMAL1, BMP8A, BRD3OS,
C1orf226, C2CD2L, C8B, CAND2, CARMIL3, CCDC102A, CCDC71L, CDH6, CDHR2, CEBPB, CH507-152C13.3, CHDH, CHRM5, CHST13, CLDN14, CLDN3, CLK2, CLSTN3, CMBL, CNOT12, CNTNAP1, CRIP2, CRY2, CX3CL1, CYFIP2,
CYP2E1, CYP4F12, DDC, DGAT2, DHODH, DHRS2, DHRS4, DIP2C, DOK7, DPYSL2, DVL2, ENO3, EPHA4, EPPK1, ESRP2, ETNK2, FADS2, FAM110B, FAM117A, FAM174B, FAM186A, FAM20C, FGF21, FOSL2, GABRE,
GADD45G, GALT, GCKR, GLMP, GLS2, GNAZ, GNPDA1, GNRHR2P1, GOT2, GPAA1P2, GPD1, GPR153, GPR37, GRAMD1B, GRB10, GRIA3, GRINA, GRK5, GSN, H2BC21, H2BC6, H4C15, HAO2, HDAC6, HKDC1,
HLA-H, HLX, HMGCS2, HRCT1, HS6ST1, IGF2, IGSF9, IL17RB, IL1RN, IL22RA1, IL2RG, IL32, IL6R, INHBC, INHBE, INMT, IQCN, ISG20, KCNJ8, KDM8, KHK, KLF13, LIPG, LPIN1, LTBP1,
LYSMD1, MAFB, MAN1C1, MAT1A, MB, MEAF6, METTL27, MMRN2, MOGAT2, MRPL34, MSX1, MTHFD1, MTMR11, MUC3A, MVD, MVK, MYD88, MYO15B, MYO1A, NAA80, NADK, NBPF20, NCKAP5, NHSL1, NKD1,
NOD2, NPC1L1, NPNT, NSDHL, NSMF, NUAK1, NUGGC, OASL, OXCT2, PALM3, PATL2, PDE4DIP, PDGFA, PDGFRB, PDXP, PEG10, PHLDB3, PID1, PLA2G12B, PLA2G4C, PLCXD1, POR, PPFIBP2, PPP1R26, PTK2B,
PTMS, RAB11FIP3, RAB11FIP4, RAB24, RBM20, RDH5, REPS1, RGS9, RHOB, RND1, RP11-178C3.1, RP11-61L23.2, RP11-644F5.10, S100A4, SALL1, SAT2, SCARA3, SCHIP1, SEC16B, SEMA6C, SERINC5, SERPINE3, SFXN5, SH3PXD2B, SLC12A7,
SLC16A13, SLC22A7, SLC25A38, SLC26A1, SLC2A3P1, SLC38A3, SLC46A1, SLC47A2, SLC7A5, SLCO2B1, SMARCD2, SMCO4, SOCS3, SORD, SOX13, SPON2, SRC, SRD5A2, SSC4D, SSTR1, STARD8, STARD9, STEAP3, STOM, SULT1A4,
SUN1, SYNE3, SYNM, TFEB, TFR2, TIPE1, TLX1, TMEM81, TOB2, TP53I3, TRIM3, TTBK1, TTPAL, TUBA8, UBE2QL1, ULK1, UNC13D, USHBP1, WI2-1896O14.1, ZBED3, ZBTB18, ZER1, ZNF324, ZSWIM5, ZXDB

Down-regulated or lower (250):
TSPAN15, NRP1, ZNF595, CXCL8, ELOVL6, PACSIN3, KRT23, TFPI, LGALS9, ETNPPL, FOXQ1, SHE, ATOH8, PLSCR1, IQCK, ASAH1, APAF1, ELOVL7, ACSL3, ARHGAP40, DHRS3, SINHCAF, MPV17L, CTNNAL1, ANGPTL1,
OBSCN, ADAM10, HEBP2, WSB1, LITAF, ZNF573, RPL23AP82, PGAP1, CLDN12, CHP1, TINAGL1, SLC51B, SDC4, SLC16A5, BCAS1, BCO2, RND3, SERINC2, ZCCHC10, SDSL, DLG1, TBC1D9, RAB23, IL6ST, GSKIP,
MMP7, POU2AF3, PTPRH, ASPG, SLC2A9, FAM43A, SLC16A7, FLVCR2, PHIP, RCBTB1, NRG4, CTD-3088G3.8, ITGA6, RPE, CELSR1, STS, VSIR, CDS2, TMTC2, USP2, HEATR5A, RIC8B, SMAD5, SH3TC2, CTTNBP2NL,
TMC5, GCH1, EPB41L4B, STK39, MARVELD1, ABCC8, DOCK5, FMR1, SCGB3A2, TLR3, ADAM19, BACH2, CHST4, USP6NL, ABCB1, BMS1P10, HSD17B12, PAQR4, SAMD12, NAT8, SYTL4, TMEM87B, GPR37L1, ARL8A, MOGAT1,
ADCY10, TFPI2, BZW1, H2AC25, ALAS1, GABRP, IBTK, ARHGAP8, SFRP4, CAVIN2, ASAH2B, DONSON, KIF2A, ANKRD18A, BCL3, NAV2, RARB, EGLN1, ALG9, MCC, RNF207, TCIM, SV2B, PTPRU, PIGR,
SCAMP1, LAMA3, RNF187, ELF3, SLC45A3, HAL, VSIG10L, SHH, SLC6A12, ABHD17B, BTBD19, MT2A, DAPK1, FGF19, ST3GAL5, ALDH1A2, C1QTNF5, RUBCNL, SCUBE1, GRIN2A, XRCC6P1, CCDC186, SEC14L4, PTGS1, XIAP,
ANGPTL4, GIPC1, LIMA1, SPRED1, OR2I1, DNAJB1, LRG1, RPL39L, LGALSL, MINDY2, NBEAL2, FOXA1, SDS, ARRDC2, LCLAT1, ETV1, VNN1, CDC7, FSTL3, GDA, TTC6, MMD, AC093616.4, GNPAT, MTSS1,
LTBP3, CYP26B1, CPEB4, FBXL7, TBC1D19, ROBO3, LCOR, ZFAND5, ATXN10, NSF, LYST, FRY, ICAM1, RASGRP3, GAB3, CD58, GNRH1, STEAP4, ZNF367, SKIL, BDKRB2, UBD, DEFB1, GPRIN3, SEPTIN10,
TESC, ARFGEF2, ANXA4, FCAMR, CASKIN2, SKAP2, NR0B2, PPP2R5E, GNG12, RAB8B, CXCL1, SUV39H2, ABHD12B, INPP1, FST, NR3C1, NRIP1, PTER, LRRK1, LRAT, PYROXD1, CCND2, DPH6, CBFA2T3, CYP26A1,
RBM12B, DIO3, MT1L, SPA17, PPP2R1B, ALPK3, BAZ2B, ABCA13, DUSP6, RNF144B, GPRC5B, SIRPA, ZNF564, TMEM144, GNPNAT1, KANSL3, CBLB, PSD3, LPGAT1, SNCAIP, PKN1, SOX9, CARD6, PTPRJ, CXCL6

Gene list: Hbv-Infected Primary Hepatocytes Tazarotene GSE114003 1
Study: GSE114003
